# LILRB3

Organism: Homo sapiens
Source: Harmonizome dataset LINCS L1000 CMAP CRISPR Knockout Consensus Signatures
Set type: gene perturbation
Association: gene-gene associations by differential expression of gene A following perturbation of gene B
Measurement: gene expression by L1000 assay

Increased expression (242):
SSBP2, SELENOP, PROM1, CD40, BEX1, KRT19, SLC5A6, FCGBP, COL10A1, ALDH1A1, ANPEP, IGFBP5, ALB, ANXA3, ITM2A, ACKR3, DOK5, IGFBP2, HS2ST1, ENO2, ALDH7A1, GSTA1, ALDH1A2, CHI3L1, INSR,
AKR1B10, GLDC, SELENBP1, IMPA2, EFEMP2, RPS4Y1, OLFML3, OPHN1, DDR2, CPVL, GOLGA8A, POSTN, SERPINF1, KRT8, PITX3, CRABP2, RGS4, CA2, VTCN1, SGK1, HMGB2, MATN2, CD200, APOB, KRT23,
GPR183, GABRP, LSM5, SELENOW, TCN1, IGFBP1, MFAP5, AUTS2, MERTK, TIMM22, ASPN, ID4, MMP11, TMT1A, S100A8, SRC, MARCKS, TXLNA, CLIP3, OLFM1, ABCB1, RUBCNL, GPC3, BNC2, EMX2,
SCD5, CSTA, CA12, DPYD, CCNG1, RNASE1, AK4, DIO1, SLIT2, ENPEP, TIMP3, PDZK1, MEN1, ARID4A, AHNAK2, CHN1, PAX5, MBD1, SQLE, OAT, PNMA2, MARCKSL1, LOXL1, ARID1A, COL3A1,
LMO2, TMPRSS4, ACAT2, AFP, DDX3Y, F3, COMP, IRAK3, PCOLCE, TMEM176B, APOA2, BRD2, F13A1, TP53, PLPP3, CX3CR1, ATP2B4, GLUL, ALDOB, ELANE, SCGB2A2, C7, UCHL1, NUDT11, TFF1,
PAH, MAFB, MGAM, CLNS1A, PRKD3, APOA1, KCTD12, S100A10, REG3A, LAMA4, PRTN3, FCGRT, RRAGA, CFI, CBS, NQO1, VCAM1, SETBP1, CHEK2, SALL2, ATP10D, GALNT6, PRKDC, NUSAP1, LMO3,
REV3L, LGALS4, KRAS, PNMA1, BTG1, PLXNC1, FAM169A, KCNE4, LASP1, UAP1, HNRNPL, MAPK6, WT1, RAB25, SDC1, DMD, TSPAN5, SAMSN1, ARNT2, SCGB2A1, SMPDL3A, CDH2, BLNK, KRT5, ARMCX2,
LGALS13, A2M, CTSZ, DRC9, AAMDC, CPQ, SCGB1D2, GNA11, YBX3, PLK2, SERPINA1, THAP12, LDB2, NYNRIN, MB, PTPRN2, IFT122, ST3GAL6, LRP8, DDAH2, SPRY1, GAPDH, GREM1, METRN, SDC2,
NDN, HSPA4L, TUBGCP3, COL5A1, CFDP1, CALML4, RGL1, AHSG, DRAM1, EZR, HNMT, HAMP, FXYD6, ZNF217, ASRGL1, AKR1C3, COL1A2, ROCK2, INSIG1, AGPAT5, TLR2, NINJ2, PRMT2, LCP2, CCL20,
COLEC12, NHERF1, LMNB1, HEBP2, CLEC7A, STXBP2, EMP3, GPX3, CXCL14, PEG3, CDC20, PLOD2, COL11A1, CLCA2, NANOG, TGFB3, HMGN3

Decreased expression (217):
MAP7, WDR7, CHAC1, PRPF4, LTF, MMP7, RNF167, SLPI, TPSAB1, DNAJC12, AMIGO2, LGALS3BP, BASP1, XIC, KRT14, PIP, EGR3, CSGALNACT1, LIF, APOD, ZNF586, AQP3, ERAP2, ACTC1, GPRC5A,
DES, SFTPA2, MICAL2, LCP1, AKR1C2, SEMA3C, ANXA1, CXCL1, LRRN3, S100P, PPARG, TNNC1, KRT17, OAS1, ISG15, IKBKE, RRS1, FABP4, MPO, MYBPC1, LCN2, AGR2, INHBA, CASQ2, TCIM,
ATF3, TMEM47, CXCL8, KRT7, GALNT7, SLN, MALL, SIK1, LGALS1, CASP10, H2AC6, LDB3, PRUNE2, BRCA1, CXCL5, MAL, H2BC5, PLA2G2A, IRS2, COG7, BIN1, TPD52, MSMB, EGR1, VAMP8,
TRIM16, SFTPB, TACSTD2, CD55, FIS1, SLC31A2, GALNT12, ATP6V1G1, EGR2, COG5, CD9, RAD23B, TALDO1, HACD1, CKM, FN1, CSRP3, HSPB8, JCHAIN, TSPAN8, NTRK2, RGCC, ATP6V1D, TGM2, JAM3,
TFPI2, ATP1A2, FAXDC2, NAV3, GIMAP4, NNMT, CPA3, IFI6, TTN, SNAP25, SCNN1A, HOPX, GNAI1, HSPB7, HSPA1A, LINC00623, ZDHHC11, SMC1A, AKR1C1, NLRP2, TNNC2, BAMBI, PON3, NR4A2, SOD3,
CLDN1, COCH, PERP, DNAJC6, CCP110, AVPI1, STAC, NR4A1, BHLHE41, TSPAN31, SCEL, CYB5A, MYL1, PON2, KRT1, NEDD9, BMP4, NBR1, TIMP1, COL6A3, H2BC12, WIPI1, ARHGEF6, ABCC3, MLPH,
ACTA1, FOXC1, IFI35, PRAME, DNAJB2, LPAR1, MAGEB2, TSPAN7, MYL11, ABCA8, NAMPT, ASNS, PIEZO1, DEGS1, ALOX5AP, CST1, ADIRF, SLC1A1, PPP1R1A, SLC12A2, NARS1, BTG2, SLC39A8, NR4A3, CSF1,
INPP4B, SLC16A6, MCOLN1, ASH2L, MYOZ1, SLC31A1, PHLDA3, DLK1, FEZ1, DEPTOR, FXYD1, FOSB, TADA2A, SPOCK1, CRISP3, ABCC4, CRYM, DDX11, LAMC2, DNAJA3, JUNB, MYO1E, ELF3, RGS2, PGK1,
SLC27A2, BMP2, POLE3, VWA5A, DOCK4, DHX32, DUSP10, MYOT, FHL1, TRIM68, ATP10B, ORC1, PTP4A1, DKK1, ID1, ACTG2, HPGD

Link: https://ncbi.nlm.nih.gov/gene/11025
